Organism: Homo sapiens
Source: Enrichr library HDSigDB Human 2021
Set type: gene signatures collected for Huntington's disease research
Resource: https://www.hdinhd.org/

Genes (36):
ACOT1 ACOT2 ADA ASPA CA2 CACNA2D4 CHDH CHI3L1 CNKSR3 COL9A2 COL9A3 DCT ERBIN GALNT10 GLUL HAS2 IL17B IL33 KCNK13 KIF19 LAD1 LCTL LGALS2 MATN1 POLR2A
PROB1 QDPR RAG1 RNF43 SERPINB1 SLC1A2 SMOC1 SRPX TMC3 TSPAN2 ZNF488

Set: Genes Changed In Brain Stem From The 75 Wk MJD84.2 Mice GSE107958
Study: GSE107958
